Gene set: BRD-A28105619_curcubitacin I_NOMO1_6.0_h_10.0_um
Species: Homo sapiens
Database: Harmonizome dataset LINCS L1000 CMAP Signatures of Differentially Expressed Genes for Small Molecules
Set type: small molecule perturbation
Association: gene-small molecule associations by differential expression of gene following small molecule perturbation
Measurement: gene expression by L1000 assay

Increased expression (174):
HSPA1A, CEBPG, FOXO3, PLS3, SCGB1D2, IER5, SAT1, GATA6, XBP1, IFRD1, HSPA13, GDF15, KDM3A, HMOX1, STK17A, STX1A, AUTS2, FHL2, SERPINH1, LHFPL2, CD55, LDLR, ADM, H2BC5, PIK3CA,
SPAG9, ZC3H15, AVPI1, CSGALNACT2, CSRNP2, ASNS, DDIT4, CLIC4, C6orf62, CSNK1A1, UBAP1, MAP1LC3B, GMFB, SQSTM1, ISG20, CREM, YPEL5, CXCL8, SULF1, BAG2, PHGDH, GADD45A, MIR22HG, CLEC5A, H2BC12,
ATF4, TES, IRF7, GCH1, PTPN12, RELB, S100P, DOCK4, PCDH9, DNAJC6, PLAAT3, PLIN2, DUSP5, PPP1R15A, GEM, TNFRSF12A, ADAM17, RSRC2, BAG3, TUBB2A, H2BC12L, FERMT2, ABHD4, SLC7A11, UBE2B,
CEP15, SLC7A5, SLC38A1, PPARG, SLC3A2, TRIM2, CTH, TREM1, DUSP1, MAFF, TPD52, MEF2C, UFM1, CARS1, FYN, KYNU, H2AC6, KDM5A, SH3GLB1, ZNF410, EIF5, POPDC3, CCN1, 1060P11.3, KLHL24,
RYBP, ATF3, BTG3, SHC1, MT1F, DNAJB9, TCEAL9, XPOT, CYP1B1, DMTF1, GATA3, KRT81, SCGB2A2, DNAJB2, TARS1, BTG1, PMP22, HSPH1, PHIP, TRIB3, PSAT1, AKAP12, TFE3, HSPA6, DNAJB1,
CHAC1, TXNRD1, DENND1B, GLRX2, FTH1, SRP19, MKNK2, MAP1B, STK38L, NEBL, NFIL3, AARS1, GPR37, WARS1, AGFG1, AZGP1, TDP2, HOXC6, NUDT9, PMAIP1, VEGFA, COL10A1, UPP1, MARS1, GOT1,
CBS, GARS1, SARS1, PCK2, SH3BP5, TGFBI, NAMPT, RB1CC1, CHIC2, PHLDA2, TUFT1, LMO3, JMJD6, HBP1, DDIT3, TSC22D3, TMEM158, MTHFD2, CAB39, COL5A2, RND3, KLF6, JUN, ITGAV

Decreased expression (74):
- FIS1 (fission, mitochondrial 1)
- TPSB2 (tryptase beta 2)
- RCAN2 (regulator of calcineurin 2)
- TNFSF10 (TNF superfamily member 10)
- CTSS (cathepsin S)
- PSMB8 (proteasome 20S subunit beta 8)
- MTHFD1 (methylenetetrahydrofolate dehydrogenase, cyclohydrolase and formyltetrahydrofolate synthetase 1)
- IFRD2 (interferon related developmental regulator 2)
- CBR1 (carbonyl reductase 1)
- CST3 (cystatin C)
- ZIC1 (Zic family zinc finger 1)
- MCM3 (minichromosome maintenance complex component 3)
- CEBPA (CCAAT enhancer binding protein alpha)
- SRM (spermidine synthase)
- OGFOD3 (2-oxoglutarate and iron dependent oxygenase domain containing 3)
- SERPINA1 (serpin family A member 1)
- AKR1C3 (aldo-keto reductase family 1 member C3)
- ABAT (4-aminobutyrate aminotransferase)
- CYBA (cytochrome b-245 alpha chain)
- ADCY3 (adenylate cyclase 3)
- GPX3 (glutathione peroxidase 3)
- LEPR (leptin receptor)
- NHERF1 (NHERF family PDZ scaffold protein 1)
- MTSS1 (MTSS I-BAR domain containing 1)
- ITGA4 (integrin subunit alpha 4)
- INPP5A (inositol polyphosphate-5-phosphatase A)
- RCN2 (reticulocalbin 2)
- GPX2 (glutathione peroxidase 2)
- ADCY9 (adenylate cyclase 9)
- AKR1C1 (aldo-keto reductase family 1 member C1)
- MYB (MYB proto-oncogene, transcription factor)
- HOXA10 (homeobox A10)
- HLA-DPB1 (major histocompatibility complex, class II, DP beta 1)
- MYC (MYC proto-oncogene, bHLH transcription factor)
- KIAA0930 (KIAA0930)
- CA12 (carbonic anhydrase 12)
- B4GALT5 (beta-1,4-galactosyltransferase 5)
- TPSAB1 (tryptase alpha/beta 1)
- PTPN6 (protein tyrosine phosphatase non-receptor type 6)
- PCNA (proliferating cell nuclear antigen)
- SACS (sacsin molecular chaperone)
- CCL2 (C-C motif chemokine ligand 2)
- SYNGR1 (synaptogyrin 1)
- MYCBP (MYC binding protein)
- BDH1 (3-hydroxybutyrate dehydrogenase 1)
- IMPA2 (inositol monophosphatase 2)
- RPIA (ribose 5-phosphate isomerase A)
- CES1 (carboxylesterase 1)
- TMT1A (thiol methyltransferase 1A)
- TXNIP (thioredoxin interacting protein)
- FUCA1 (alpha-L-fucosidase 1)
- JADE2 (jade family PHD finger 2)
- FXYD2 (FXYD domain containing ion transport regulator 2)
- AKR1C2 (aldo-keto reductase family 1 member C2)
- BCL2 (BCL2 apoptosis regulator)
- PYCARD (PYD and CARD domain containing)
- IGFBP7 (insulin like growth factor binding protein 7)
- RGS5 (regulator of G protein signaling 5)
- RAB40B (RAB40B, member RAS oncogene family)
- NUP85 (nucleoporin 85)
- HLF (HLF transcription factor, PAR bZIP family member)
- IDH2 (isocitrate dehydrogenase (NADP(+)) 2)
- UCHL1 (ubiquitin C-terminal hydrolase L1)
- ERLIN2 (ER lipid raft associated 2)
- FGFR3 (fibroblast growth factor receptor 3)
- CYP2E1 (cytochrome P450 family 2 subfamily E member 1)
- KRT14 (keratin 14)
- TNS3 (tensin 3)
- LYZ (lysozyme)
- DEFB1 (defensin beta 1)
- KIT (KIT proto-oncogene, receptor tyrosine kinase)
- IMP3 (IMP U3 small nucleolar ribonucleoprotein 3)
- PRKDC (protein kinase, DNA-activated, catalytic subunit)
- ANXA4 (annexin A4)
